# CSNK1A1L

Organism: Homo sapiens
Source: Harmonizome dataset LINCS L1000 CMAP CRISPR Knockout Consensus Signatures
Set type: gene perturbation
Association: gene-gene associations by differential expression of gene A following perturbation of gene B
Measurement: gene expression by L1000 assay

casein kinase 1, alpha 1-like.  (NCBI Entrez Gene Database, 122011)

Increased expression (249):
S100A8, HOPX, ALOX5AP, TFF1, SERPINB6, PODXL, S100A9, BBOX1, SCGB2A2, ALDH7A1, TCN1, PDZD2, PAPSS2, AQP3, SERPINB1, CEACAM6, PDZK1IP1, MAP7, GALNT14, IFIT3, P3H2, CEACAM1, MRPS2, FASN, PI3,
TM4SF1, RFTN1, ADM, UBE2L6, CEMIP, GNAS, SMC1A, CEACAM5, LIMCH1, ZFP36L2, ASS1, BEX1, RPL14, IFIT1, MEN1, GATA6, MGLL, TUBB2B, RNPS1, TENT5A, EMX2, SCGB1D2, LAMP5, RPL36, ZNF395,
ADGRG6, IVNS1ABP, S100A7, SRGN, NETO2, DKK1, MEX3D, ABLIM1, SPRY4, ZW10, CRABP2, PLIN3, LCP1, IFI44L, HERC6, GBP2, CA12, INSM1, OXA1L, F2R, AXL, OAS3, PRG2, L1CAM, ECM1,
OXTR, SLC39A8, BCL11A, PHB1, SHB, FDPS, ELANE, CTSG, MX1, NOL3, PLAT, SCD, EEF2, CXCL8, LGALS4, CLEC2B, SPINK4, RPS14P3, LGALS13, FLRT3, SLC75A1, ATP9A, OLFML2A, PDE4B, CALR,
NOP56, ECPAS, PABPC4, DACH1, SYNPO, PPP2R2B, TGM2, TESC, SNRPB, ADIRF, RET, ADISSP, GUSBP3, AREG, GALNT6, PLK1, CD200, DKC1, PCSK1, HSPA6, PRTN3, CXCL5, SLPI, PHLDA1, MTA1,
RPL10, AUTS2, ADGRF5, LRRC59, RSL1D1, CLDN10, AHNAK2, KCNN4, PBX1, YLPM1, PRUNE2, PDGFRA, IFI44, MSLN, SLC25A6, SGCG, POLG2, FBL, UTP14A, HMGCS1, LTA4H, GAL, DIPK1A, NXN, RAN,
EDF1, L1TD1, MAP3K5, KIF3B, MMP3, PITPNC1, XIC, NCOR2, ACLY, GYPC, ITGA3, SOX9, SRP72, KLK11, ORC1, CRYBG1, WARS1, ZNF83, CLTB, CYB561, TLE1, EPHA2, SLCO4A1, LASP1, EPHB3,
VDAC1, PPDPF, SERPINB2, ZYX, PAMR1, SNHG14, THBS2, TMEM164, S100A10, SSR4, MLPH, NQO2, KLK7, FAM50A, IRAG2, FMO2, MYH11, FGFBP1, NHP2, TSPO, KPNB1, TOR4A, DKK3, GPRC5A, CAPN15,
FSCN1, NKX2-1, BAG1, PCK1, PARP1, OASL, NFASC, USP3, FJX1, NME1, GPM6A, CXCL11, SLCO2A1, SMAD3, MOXD1, CTNNAL1, TGFBR3, CNPY3, NDRG4, KLK10, CHAC1, NES, POLR2E, RPL35, SPRED2,
PLAAT3, IFITM3, FAM117A, BAALC, PSMA7, DOK5, NVL, H1-10, GTF2F1, IFIH1, KCNQ2, TRIM16, PRPF6, LONP1, STMN2, TNIK, ITPKB, ERG28, MEIS2, TCTN2, HSP90AB1, HIP1, GRWD1, ZEB2

Decreased expression (249):
SELENOP, LYPLA1, F13A1, TMEM106B, AKR1C3, MAGEA3, TMT1A, ALOX5, BIRC2, ABHD3, RPS4Y1, AKR1C2, SLC30A1, TBC1D9, NUSAP1, COL3A1, ACTA1, MICAL2, FUCA1, RAB2A, CPVL, DCPH1, NEAT1, IL1R1, MB,
AKR1C1, LUM, EIF1AY, SLC19A2, COL1A2, PLOD2, MYBPC1, ZBTB18, LRRC17, STEAP1, SERPINF1, CADM1, EFR3A, GUCY1A1, CYP1B1, TSPYL5, DPT, SCUBE2, TXNDC9, TNNI2, BANK1, PHTF2, ASPN, OLFML2B, RAP2A,
PDP1, TRAPPC8, MYL2, YAP1, GCH1, CSGALNACT1, KRAS, MYH2, COL11A1, PPP2CB, SULT1A1, PUF60, MAPK6, SRPK2, HNMT, MAGEA12, CXCL13, PTK2, RETREG1, KDM5D, NPTN, UGP2, CCNE2, IGFBP5, SLC7A8,
ADD3, TACSTD2, GPNMB, NKX3-1, GPATCH2, SPTSSA, SLC26A2, IARS2, PIK3R1, TNFAIP6, SYBU, CKM, RNF6, KLHL41, F5, SORL1, STC2, WASHC4, TMEM70, CNOT7, CDCA4, CAB39, SERINC5, MYL1, PON2,
GGH, MICU2, DPY19L4, H2AC6, AZF1, APOB, NPL, CLGN, POSTN, MT1X, TTN, SLC16A1, ARG2, MNAT1, CCP110, PCP4, ZCCHC14, NIPSNAP2, NRIP1, PDGFRL, CCL19, CSRP3, SHTN1, GALNT1, KRT23,
SUN1, PTP4A3, MFHAS1, OAT, NPM3, ANPEP, ACVR1, SLN, FGFR2, MYOT, SEMA3C, HHEX, TNNC2, APLP2, UCP2, SAP30, OSR2, MGP, BCL7B, SMPDL3A, LY96, TMED5, FXYD3, NBPF10, RPIA,
SUCLA2, MT1G, SMYD2, GAS7, MLF1, KRCC1, ZBTB35, TIMM9, CTSH, STK3, TNNT1, SPIN1, EPCAM, MMP14, CPD, ABCD3, CD9, CHCHD7, WSB1, CDC45, CDC50A, LGALS2, ENO3, C1S, COQ10B,
RPS6KA5, TXNIP, ERBIN, ATF1, TAX1BP3, CLMN, MTUS1, LGALS3BP, PLD3, H1-2, MT1F, NFE2L2, ERLIN2, PDPK1, RYR1, CFH, TPPP3, TP53TG1, HIC2, GATA2, NUPR1, ITM2B, WTAP, C2CD5, LRP12,
SELENOT, CLEC7A, PSD3, FZD6, CYCS, GAPDH, WASL, APOH, FGL2, CAPZA2, GLUD1, LDB3, ALB, RNF138, HERPUD1, IL6ST, TMEM223, EFHC2, SC5D, EPS15, ZNF148, HAT1, FOXJ1, CYP2E1, BCL6,
BRCA1, PLPP1, SLC37A4, ATAD2, CLDN3, ENTPD4, CEBPG, COL14A1, AKAP7, ATP2A1, MGAT2, PTPRK, NEK7, DYNLT3, ZNF91, ETNK1, ACP5, PDIA4, COL6A3, DUSP14, IMPA1, MAD2L1, TPTE, H2BC12

Link: https://ncbi.nlm.nih.gov/gene/122011
